Gene set: AC-10-PK69_0.01uM
Species: Homo sapiens
Database: Harmonizome dataset NIBR DRUG-seq U2OS MoA Box Gene Expression Profiles
Description: Dose=0.01uM, Etoricoxib, Cyclooxygenase-2 Inhibitors;Non-Steroidal Antiinflammatory Drugs targeting PTGS2 (Novartis, 123619)
Link: https://pubchem.ncbi.nlm.nih.gov/compound/123619
Set type: drug perturbation
Association: gene-drug perturbation associations by differential expression of gene following drug perturbation
Measurement: gene expression by RNA-seq

Increased expression (4):
RPLP2, SELENOW, SPCS1, BLVRB

Decreased expression (1):
LRRC37B
